Organism: Homo sapiens
Source: Harmonizome dataset CMAP Signatures of Differentially Expressed Genes for Small Molecules
Set type: small molecule perturbation
Association: gene-small molecule associations by differential expression of gene following small molecule perturbation
Measurement: gene expression by microarray

Increased expression (99):
ACSBG1, ADGRA2, ADORA3, AKAP5, ALDH1L1, ANO2, APCS, APOC1, ATF7IP, ATP10A, C5AR1, CALCR, CAMK2B, CAPN2, CD70, CD79A, CDC25C, CDH18, COL1A1, COL4A2, CR1, CYP1A1, DENND2A, DMWD, DOK2,
ETV1, FGFR1, FN1, FST, GABARAPL1, GABRR2, GGA1, GPER1, GZMK, H3C11, HUWE1, IFIT3, INHBE, KCNJ4, KIF25, KLRB1, KRT8, L3MBTL1, LIME1, LINC00312, LY6H, MC5R, MEFV, MEG3, MINK1,
MLN, MST1R, MTHFR, MUC2, NEUROD1, NPHP1, NR6A1, NUPR1, OR1E1, OSBPL7, PAX8, PCDHB11, PDGFRA, PMS2P3, PNPLA4, PPARD, PRDM14, PRKD1, PTAFR, PTCH1, RUNDC3B, SCNN1G, SELENOP, SERHL2, SERPINB13,
SLC10A2, SPEG, SPRR2B, STIM1, STON1, STUM, SUGP1, SYNE3, TAS2R4, TEX14, TFEB, TGFA, THAP3, THY1, TMEM40, TMOD1, TRAPPC9, TREM1, TRH, TRMO, UPF3A, WHRN, WRNIP1, XPNPEP1

Decreased expression (99):
ABCA7, ADAMTS13, ADAP2, AEN, AHSP, AP1S1, ARHGAP29, BATF, BMP10, BRINP2, C1orf159, C1QB, CALHM2, CARTPT, CCNE1, CDHR2, CDK3, CDK6, CDKL3, CEMIP, CEND1, CLBA1, CORO7, CRIP1, CUZD1,
DRD1, DUSP4, DUSP5, EGR3, EPHA2, ETV6, FBXL2, FLJ22184, FOSL1, GAB2, GCNT1, GCNT2, HNRNPA3P1, HS3ST3A1, HTR1F, IER5, IFI6, IKZF5, ITGA8, ITPKB, KCNF1, KDM8, KIF13B, KREMEN2, KRT83,
MACF1, MAFF, MALL, MAP3K1, MOB3B, MTCL1, MUL1, MX2, NAV2, NEUROD4, NOTCH4, NPTX1, NPY, OCA2, OR7E156P, OVOL1, PACS1, PFKFB3, PLAC4, PLEKHS1, PMCHL1, PSG4, QPCT, RAB40C, RAD54L2,
RAI2, RASGRP1, RGS2, RHOBTB2, RNF126P1, SDC3, SELL, SIDT1, SLC12A8, SOWAHC, ST3GAL5, THNSL2, TNFRSF21, TNS3, TRAIP, TRIM21, TRPV1, UPP1, XDH, ZBTB22, ZFP36L2, ZNF34, ZNF35, ZNF768

Set: 0317956-0000-3966
